GSE48812 0 V 6 SULFORAPHANE HUMAN
Homo sapiens, Enrichr library RummaGEO DrugPerturbations 2025

Study: GSE48812
Set type: genes differentially expressed after treatment with a drug or compound
Resource: https://rummageo.com/

Up-regulated or higher (744):
AADAT, AARS1, ABAT, ABCA2, ABCB6, ABCC1, ABCC4, ABHD2, ABHD4, ACACA, ACADSB, ACER2, ACKR3, ACLY, ACP3, ACSL1, ACY1, ADM2, AHSA1, AIDA, AIG1, AKIRIN1, AKR1A1, AKR1C2, ALDH16A1,
ALDH1B1, ALDH3A2, ALDH6A1, ALG2, ALOX15, ALPK2, AMFR, ANAPC13, ANK3, ANKEF1, ANKH, AOC2, AP1G1, AP1G2, AP1M2, AP3S2, APTX, AREG, ARFGAP3, ARFGEF3, ARG2, ARHGAP19, ARHGAP20, ARHGAP35, ARHGAP6,
ARHGEF26, ARL6IP1, ARNT2, ARSD, ASAH1, ASNS, ASS1, ATF3, ATOSA, ATP11A, ATP1B1, ATP2C2, ATP5F1A, ATP6V0A1, ATP6V1B2, ATP6V1G1, ATP6V1H, ATPAF1, ATPSCKMT, AZGP1, BAMBI, BBS4, BCHE, BCL11B, BCL2L13,
BCL6, BDH1, BEST1, BICRAL, BLNK, BNIP3, BPGM, BRD1, C11orf71, C1orf116, C1orf21, C2orf76, CAB39L, CACYBP, CALD1, CAMK2N1, CAPN13, CARD14, CARD16, CASZ1, CBLN2, CBX5, CBX6, CCDC117, CCDC121,
CCDC125, CCDC169-SOHLH2, CCDC78, CCNG1, CCNI, CDC37L1, CDC42SE1, CDH26, CDK19, CDKN1B, CDPF1, CEBPG, CELSR2, CENPN, CFAP263, CFAP68, CGNL1, CHCHD7, CHD3, CHORDC1, CHPT1, CLCN3, CLDN7, CLMN, CLN5,
CLN8, CLSTN1, CMTM4, CNBP, CNDP2, CNOT7, COBLL1, COL26A1, COLEC12, COPG1, COQ8B, COQ9, CPEB3, CPT1A, CPT2, CRB3, CREB3L4, CREBL2, CRYL1, CRYM, CTDSPL, CTNNA1, CYB561, CYB5A, CYFIP2,
CYP4F11, CYREN, DAZAP2, DBNDD1, DBT, DCAF12, DCAF6, DDIT4, DDO, DEFB132, DEGS1, DENND1C, DGCR8, DGKQ, DGLUCY, DHCR24, DHFR, DHRS2, DHRS7, DIDO1, DMGDH, DNAJA1, DNAJA2, DNAJB4, DNAJC7,
DNASE1, DUSP16, EAF1, EARS2, EBF3, ECH1, ECHDC3, EFNA1, EFNA5, EGF, EGLN3, EHF, EID1, EIF1AY, EIF4B, ELMO3, ENDOD1, ENOPH1, ENTREP2, EPHA10, EPHA3, EPPK1, ERBB3, ERLIN2, ERN1,
ETFA, ETFDH, F11R, F5, F8A2, F8A3, FA2H, FAAH2, FADS2, FAF2, FAM114A1, FAM120AOS, FAM162A, FAM177A1, FAM219B, FAM234B, FAM53C, FBXL17, FBXL8, FBXO25, FDFT1, FECH, FITM1, FLCN, FNDC10,
FOLH1, FOXA1, FOXN4, FOXRED2, FXR2, FYRD1, FZR1, GABARAP, GABARAPL1, GABARAPL2, GABPB2, GABRB3, GAGE2E, GALT, GARRE1, GARS1, GASK1B, GATA2, GCLM, GCNT1, GCSH, GDF15, GEMIN8, GFM2, GFOD2,
GGCT, GHDC, GHITM, GLB1L2, GLYAT, GNAQ, GOLGA1, GOLM1, GOSR1, GPC3, GPNMB, GPR107, GPRASP2, GRHL2, GRIN3A, GRTP1, GSE1, GSPT1, GSR, GSTA2, GSTZ1, GTF3C1, GYG2, H2BC15, H2BC21,
HAPSTR1, HEBP2, HEPH, HERC3, HES6, HEXA, HINT3, HLA-DMB, HMG20B, HMGCR, HNRNPK, HOGA1, HOMER2, HPN, HSBP1, HSD17B4, HSD17B7, HSP90AB1, HSPA4, HSPA5, HSPA8, HSPB8, HSPD1, HSPH1, IARS1,
ICA1, IDH1, IDI1, IFT122, IFT140, IGF2R, IGFBP2, IL1R1, IL6R, INPP5A, INSIG1, IRF6, IRX3, IRX4, IRX5, ISX, ITM2B, JPT2, KANK3, KAT2A, KBTBD7, KCNH8, KDM6B, KIAA0513, KIAA1217,
KIAA1958, KLF9, KLHL1, KLHL12, KLK15, KLKB1, LAMC1, LDHD, LETM1, LGMN, LIMCH1, LITAF, LOC102724560, LPCAT3, LPIN1, LYNX1, MAGEA10, MAGEA12, MAGEA3, MAGEA4, MAGEA6, MAN1B1, MAN2A2, MAOA, MAP7,
MAPK6, MAPK8IP2, MARCHF5, MARVELD2, MCCC1, MCCC2, MCF2L, MCTP2, MDM2, MED28, METTL16, MICU1, MIMS2, MMEL1, MOAP1, MOGAT2, MORF4L2, MPC2, MPDU1, MPHOSPH6, MPZL3, MRFAP1, MRFAP1L1, MRNIP, MRPL18,
MRRF, MSMO1, MT1G, MTERF4, MTHFD2, MTHFR, MTIF3, MTMR3, MXD4, MYBPC1, MYL5, MYO15B, MYO6, MYOM2, MYRIP, MYT1, NAAA, NANOS3, NAP1L1, NCOA7, NDN, NDRG2, NECAP1, NEIL2, NEK9,
NEO1, NETO1, NFX1, NINJ1, NIPSNAP1, NIPSNAP3A, NKIRAS2, NKX3-1, NLRP2, NLRP2B, NLRP4, NOLC1, NPR2, NPTX2, NQO1, NUDT16, NUDT19, NUDT8, NUP93, NUPR1, OCIAD1, OMA1, OSBP, PABIR1, PACSIN2,
PCBD2, PCCB, PCDHB16, PCDHB5, PCGF3, PCK2, PCSK6, PDCD4, PDE10A, PDHX, PDPK1, PDXDC1, PDZK1IP1, PEBP4, PEX10, PEX7, PFKM, PGM2, PGPEP1, PHAF1, PHF12, PHF8, PHGDH, PHKB, PIGS,
PIK3IP1, PIK3R3, PIR, PITPNA, PKNOX1, PLA2G2A, PLA2G4F, PLA2G6, PLEKHB1, PLEKHH1, PLPP1, PLPP5, PLPP6, PMEPA1, PNPLA7, PNPO, PODXL2, POMK, PPCS, PPFIBP2, PPP1R7, PPP2CB, PPP2R2C, PPP3CA, PRAF2,
PRAME, PRDX3, PRKACB, PRKD1, PROM2, PRPF38A, PRSS8, PSAT1, PSMB1, PSMD11, PSMD6, PTCH1, PTEN, PTGES2, PTGES3, PTGR1, PTK2B, PTPN18, PTPRG, PWWP3A, RAB11A, RAB11FIP4, RAB26, RAB6C, RABGAP1,
RAD23B, RASEF, RASSF3, RBM47, RDH11, REEP5, RELL1, RETREG1, RFLNB, RGPD1, RGS3, RHBDD3, RHOB, RHOU, RHPN2, RINL, RIPOR2, RNF103, RNF146, RNF41, ROGDI, RPAIN, RPL7A, RPS27L, RPS3A,
RPS4Y1, RPSA2, RRAGA, RRAGD, RUNDC1, RXRA, SACK1F, SACK1G, SARAF, SASH1, SCAF8, SCARB2, SCD, SCMH1, SCNN1A, SDSL, SEC11C, SEC23B, SEL1L3, SELENBP1, SELENOP, SEMA4A, SEMA6A, SEPTIN3, SERINC5,
SERP1, SERPINA3, SESN2, SETD7, SETDB2, SFPQ, SH3BP2, SH3BP4, SHROOM2, SHROOM3, SIGMAR1, SIL1, SLAIN1, SLAIN2, SLC11A2, SLC12A7, SLC12A8, SLC16A6, SLC19A2, SLC22A2, SLC22A23, SLC25A25, SLC25A33, SLC2A12, SLC30A4,
SLC31A1, SLC33A1, SLC38A1, SLC38A4, SLC38A7, SLC39A6, SLC43A2, SLC44A4, SLC45A3, SLC4A4, SLC7A11, SLC7A8, SLC9A2, SLITRK3, SLPI, SMAD1, SMARCE1, SMIM14, SMOC2, SNAP29, SNED1, SNN, SNUPN, SNX19, SOCS4,
SORD, SOWAHB, SP8, SPECC1L, SREBF1, SREBF2, SRPRB, SRR, SRSF8, SRXN1, SSBP3, ST13, STAT3, STAT5B, STEAP1, STK39, STX3, STYK1, SURF1, SYCE3, TAF7, TAFA4, TANC1, TBC1D30, TBL1Y,
TBPL1, TBX10, TBX3, TC2N, TCAF1, TCEA1, TCF25, TCP1, TDRP, TERF2IP, TET3, TGM3, THNSL2, TIAL1, TIMM10B, TIMM17A, TKFC, TM2D3, TM7SF2, TMBIM6, TMC4, TMEM125, TMEM129, TMEM132A, TMEM140,
TMEM141, TMEM144, TMEM175, TMEM184A, TMEM68, TMEM97, TMPRSS11E, TMPRSS2, TMT1A, TNFRSF10B, TNKS, TOB1, TOM1L2, TOMM20, TOR1AIP1, TOX4, TP53, TP53INP1, TP53INP2, TPM1, TRAF4, TREX1, TRIM16, TRIM4, TRPM8,
TRPV6, TSC1, TSPAN14, TSPYL1, TSPYL2, TSPYL4, TTC12, TTC38, TTC39B, TUB, TUFT1, TXNRD2, UBAP1, UBE2E2, UBE2G1, UBE2H, UBE4B, UBFD1, UBQLNL, UGDH, UGT2B15, UGT2B17, UGT2B28, UMPS, UNC13B,
UNKL, UQCRC2, USP22, USP32, USP54, UVSSA, VCP, VEGFD, VPS35L, VPS37A, WASF3, WDR37, WDR73, WDR90, WHAMM, WNK2, WSB2, WTAP, WWP2, XAGE1A, XBP1, XPC, XPNPEP3, XPOT, YARS1,
YWHAG, ZBTB16, ZC3HAV1, ZFAND5, ZFHX3, ZG16B, ZKSCAN2, ZNF132, ZNF232, ZNF397, ZNF429, ZNF502, ZNF512, ZNF582, ZNF747, ZNF75D, ZNF778, ZNF875, ZSWIM7

Down-regulated or lower (1111):
ABCA13, ABCC3, ABI2, ABI3BP, ABLIM3, ACAA2, ACACB, ACBD4, ACER3, ACOD1, ACOT4, ACOT9, ACP6, ACSF2, ACSL4, ACTN1, ACTR10, ADAM19, ADAMTS14, ADAMTS15, ADAR, ADARB1, ADCY8, ADGRE5, ADGRF1,
ADGRF5, ADO, ADRA1D, ADSS2, AFAP1, AGAP1, AGFG1, AGPS, AGR2, AHNAK, AHNAK2, AIFM2, AJUBA, AK1, AKAP12, AKNA, AKT3, ALCAM, ALDH1A3, ALDH5A1, ALDH7A1, ALS2CL, AMOTL1, AMOTL2, ANKLE2,
ANKRD13A, ANKS6, ANP32E, ANTXR1, ANTXR2, ANXA1, ANXA10, ANXA2, ANXA3, ANXA5, ANXA7, AOX1, AP1S2, AP3M1, AP3S1, APLN, APP, AREG, ARF6, ARHGAP24, ARHGAP29, ARHGAP42, ARHGEF28, ARHGEF3, ARHGEF6,
ARHGEF7, ARL14, ARL4A, ARPC2, ARSJ, ASAH2B, ASAP1, ASAP2, ASB1, ASB9, ASPH, ASXL1, ATF6, ATG16L1, ATG3, ATP2B4, ATP6V1C1, ATP8B2, ATP8B3, ATXN7L3, AURKA, AVPI1, B2M, B3GALT5, B3GNT5,
BACE2, BCAR3, BCAS3, BHLHE40, BLCAP, BMP2, BMS1, BOD1, BUB3, BZW2, C12orf75, C14orf39, C17orf58, C1D, C2CD2, C3orf52, C4orf46, C5, CA12, CABLES1, CACHD1, CALM1, CALU, CAMK2G, CAP1,
CAPN2, CARMIL1, CAV1, CBL, CBX1, CCBE1, CCDC50, CCDC68, CCDC69, CCDC71L, CCDC90B, CCDC9B, CCND1, CCNJ, CCNY, CCNYL1, CD24, CD44, CD47, CD55, CD58, CD59, CDC25A, CDC50B, CDCA4,
CDCA7, CDCA7L, CDCP1, CDH11, CDH2, CDK5R2, CDK6, CDKN2B, CDKN3, CDS2, CDYL, CEACAM6, CENPI, CENPL, CEP15, CEP250, CEP41, CERK, CFL2, CHCHD3, CHRAC1, CHRM3, CHST11, CISD1, CLIC3,
CLIP2, CLIP4, CLMP, CLPTM1, CMTR1, CNN3, CNRIP1, COA1, COG1, COG2, COG5, COL12A1, COL4A2, COL4A6, COL5A2, COL5A3, COL6A3, COMMD3, COMMD3-BMI1, COPA, CORO1C, CPA4, CPVL, CREM, CRIM1,
CRTAP, CSNK2A2, CSRP2, CTNNAL1, CTNNBL1, CTNND2, CTSC, CUL2, CXCL1, CXCL8, CXorf38, CYRIB, DAB2, DCAF12L2, DCAF13, DCAF4, DCAF5, DCBLD2, DDB1, DECR1, DENND2A, DENND3, DENND5B, DENR, DERL1,
DESI2, DGKA, DHDDS, DIO2, DIS3, DISP2, DIXDC1, DKC1, DKK1, DLX1, DMRTA1, DNAAF2, DNAJC9, DNM1, DNMT1, DOCK11, DOCK4, DOCK5, DPAGT1, DPF3, DPH3, DPP4, DPY19L1, DPYSL2, DPYSL3,
DSPP, DSTN, DTL, DTX3L, DTX4, DUSP4, DUSP5, DYNC1H1, DYRK3, ECD, ECHDC1, EFEMP1, EFNB1, EFR3A, EFR3B, EFTUD2, EGFR, EHBP1L1, EHD4, EIF2AK4, EIF2D, EIF2S1, EIF3H, EIF4E3, ELF4,
EMC1, EML6, EMP1, ENO2, ENY2, EOMES, EP400, EPAS1, EPB41L2, EPB41L3, EPDR1, EPS8, ERAP1, ERAP2, ERC2, ERCC6L, ERH, ERICH5, ERLEC1, ERLIN1, ERO1A, ERRFI1, ESAM, ESM1, ESPL1,
ESYT2, ETNK2, ETS1, ETS2, EXD2, EXOC2, EXOC6B, EXOSC10, EXT1, F2RL1, FABP4, FAM107B, FAM131B, FAM168A, FAR2, FARP1, FAT4, FBN1, FBXO34, FCHSD2, FCMR, FER, FERMT1, FERMT2, FEZ2,
FGD6, FGFBP1, FHL2, FIP1L1, FKBP1A, FKBP3, FKBP9, FLII, FLNB, FMN2, FMNL2, FMNL3, FOXP1, FRMD4A, FRMD6, FST, FSTL1, FTSJ3, FUCA2, FUT8, FYB1, FYN, FZD4, GAB2, GADD45A,
GALM, GALNT10, GALNT6, GBE1, GEMIN5, GFPT2, GGH, GJA1, GJA3, GJD3, GKN2, GLCE, GLI3, GLRB, GLRX, GNG2, GNPAT, GNPNAT1, GOLGA7B, GOLIM4, GON4L, GORAB, GOSR2, GPAT3, GPATCH8,
GPC4, GPD1L, GPN3, GPR161, GPR17, GPR176, GPRC5A, GPRC5B, GPSM3, GPX8, GRAMD1B, GSDME, GSN, GTPBP8, H1-0, H3-3B, HAS2, HBEGF, HCAR1, HDGFL3, HEATR6, HECW1, HERC2, HEY1, HHEX,
HILPDA, HIPK2, HIVEP3, HLA-A, HLA-E, HMGA2, HMGN1, HMGN4, HNRNPA2B1, HNRNPH3, HNRNPR, HNRNPUL2, HOOK2, HOXA10, HOXB3, HOXB6, HS3ST5, HSPA2, ICMT, IDS, IFFO2, IFI44L, IGF2BP2, IGFBP5, IKBKE,
IL13RA1, IL13RA2, IL24, IL4R, IL7R, INHBA, INHBB, INO80, INPP1, INPP4A, INSYN2B, IQCJ, IQGAP3, IQSEC1, IRAK1BP1, IRF1, IRS1, ITGA1, ITGA2, ITGA6, ITGB1, ITGB8, ITPR1, ITPR3, ITPRIP,
IVNS1ABP, JADE2, JAG1, JAK1, JCAD, KANK1, KANK2, KAT6B, KATNAL2, KCNB1, KCNJ12, KCNK1, KCNK15, KCNK6, KCNMA1, KCTD12, KCTD7, KDELR3, KDM1A, KDR, KIAA1549, KIF20B, KIF23, KIF4A, KIRREL1,
KITLG, KLC1, KLF10, KLF11, KLF12, KLF13, KLF5, KLHL20, KLHL5, KPNB1, KRT37, KRT4, KRT80, KRT83, KRT84, KRT86, KRTAP2-3, LACC1, LAMA4, LAMB1, LAMB3, LAMC2, LAPTM4B, LAS1L, LCN2,
LDHA, LDLRAD3, LGALS3, LGR4, LHFPL2, LIF, LINGO2, LIX1L, LMBR1, LMO7, LOC102724023, LPAR1, LPIN3, LRATD1, LRATD2, LRRC38, LRRC59, LRRC8C, LRRK1, LSM11, LSM12, LTBP1, LUM, LUZP1, LXN,
MACF1, MAFF, MAGEH1, MAL2, MALL, MALSU1, MAN1A1, MAP2K6, MAP3K20, MAP4K4, MAPK13, MAPK1IP1L, MAPRE1, MARCKS, MATN2, MBNL1, MCAM, MCM3, MCM3AP, MCM4, MCTP1, MCUB, MECOM, MED10, MED6,
MEGF6, MEST, METTL13, MEX3A, MGAT5, MGLL, MICAL2, MIMS1, MIS18A, MKRN2, MMAB, MMP28, MOB1A, MOK, MPG, MPRIP, MPZ, MREG, MRPL13, MRPS10, MRPS6, MRTO4, MSANTD2, MSANTD3, MSH2,
MSH6, MSN, MT1M, MTCL1, MTERF3, MTHFD1, MTMR2, MTRR, MUC5AC, MXRA7, MYBL1, MYCBP2, MYL12A, MYL12B, MYLK, MYO10, MYO1B, MYO1E, MYO7B, MYOF, NAA40, NAV1, NBEA, NBPF1, NBPF26,
NBPF3, NCAPD3, NCAPG2, NCAPH, NCEH1, NDRG1, NEFL, NES, NEU2, NFE2L3, NGEF, NGLY1, NHS, NID1, NIN, NINL, NIPA1, NNT, NOG, NOL7, NOM1, NOTCH2, NOX5, NPAS2, NPR1,
NPTN, NPY1R, NR2C1, NRBF2, NRBP2, NRP1, NSUN2, NTN4, NUB1, NUDT11, NUMB, NUP37, OAS3, OAT, OLFML2B, OPN3, OR2T8, OSBP2, OSBPL10, OSBPL3, OSBPL6, OSBPL7, OSMR, OSR1, OTULINL,
OXTR, P2RY2, P4HA1, PABPC4L, PAFAH1B2, PALM2AKAP2, PALM3, PARD3, PARP14, PARP4, PARVA, PATL1, PAX9, PCDH18, PCDHA12, PCDHA2, PCNT, PCOLCE2, PCYOX1, PDCD1LG2, PDCD6IP, PDE1C, PDE8A, PDGFC, PDHA1,
PDIA6, PDLIM1, PDPR, PDZD2, PEG10, PFKFB3, PFKFB4, PFN2, PGK1, PGM1, PGM5, PHACTR3, PHC1, PHLDA1, PHLDB1, PHLDB2, PHTF1, PID1, PIGC, PIGU, PIK3C2B, PKHD1, PKN1, PKP1, PKP2,
PLAGL1, PLAU, PLCB3, PLCD3, PLCE1, PLCL2, PLCXD2, PLEK2, PLEKHA2, PLEKHF2, PLEKHG5, PLIN2, PLIN4, PLOD2, PLPP3, PLS3, PLSCR4, PLXNA3, PM20D2, PNMA1, PODXL, POGK, POLD3, POLE2, POLR2K,
POLR3A, POLR3C, PPARG, PPARGC1B, PPIC, PPIF, PPP1R15A, PPP2R5E, PPP3CA, PPP3CB, PPP4R1, PRCP, PRDM8, PRELID2, PRICKLE1, PRKAG2, PRKCA, PRKCE, PRKCH, PRKD3, PRKRA, PRNP, PROS1, PRR11, PRR15,
PRSS23, PSD3, PSEN1, PSMA3, PSMC6, PTDSS1, PTHLH, PTK2, PTK6, PTP4A2, PTPN12, PTPN14, PTPN2, PTPRA, PTPRH, PTPRK, PTX3, PWP1, PXDN, PXMP2, PYGL, RAB12, RAB27B, RABGEF1, RAD18,
RAI14, RALB, RAN, RAP1GDS1, RAP2A, RAP2C, RASA4B, RASSF4, RASSF8, RBBP5, RBBP7, RBFOX2, RBM28, RBMS2, RBMS3, RBP7, RCAN1, RCN1, RDH13, RELN, REPS1, REXO2, RFC4, RFTN1, RGS2,
RHEB, RHOBTB3, RIBC2, RIN2, RIPK2, RIPK4, RNF144A, RNF182, RNF207, RNF216, ROBO1, RORA, RPE, RPE65, RPP14, RRM2, RRP15, RRP1B, RRP36, RSAD1, RTN4, RTRAF, RUNX1, RUNX2, S100A14,
S100A3, SAMD4A, SAMD5, SAMD8, SAMHD1, SANBR, SAP130, SAR1A, SCARA3, SCARA5, SCCPDH, SCD5, SCRN1, SDC4, SDCCAG8, SDHAF2, SEC14L1, SEC24C, SEH1L, SEMA4B, SEMA7A, SEPTIN10, SEPTIN7, SERP2, SERPINB5,
SERPINB7, SERPINB8, SERPIND1, SERPINE1, SERPINE2, SERTAD2, SF3A3, SFMBT1, SGCB, SGCE, SGMS1, SH2B3, SH3BGRL, SH3GLB1, SH3KBP1, SH3PXD2A, SH3TC2, SHH, SIDT1, SIK3, SIM2, SIPA1L1, SIX1, SIX4, SLC12A4,
SLC12A6, SLC16A1, SLC16A2, SLC1A1, SLC20A1, SLC23A1, SLC25A21, SLC25A32, SLC25A43, SLC35D1, SLC35F2, SLC36A4, SLC37A2, SLC38A2, SLC6A6, SLC7A5, SLFN13, SLIT2, SLITRK4, SLTM, SMAD3, SMAP2, SMARCC1, SMARCD1, SMCO2,
SMIM3, SMURF2, SMYD2, SNAPC1, SND1, SNRPB2, SNX7, SOCS6, SORCS2, SORL1, SORT1, SOX21, SOX30, SOX7, SOX9, SP100, SPAG1, SPAG9, SPART, SPATS2L, SPEG, SPIRE1, SPOCK1, SPRED1, SPRING1,
SPRY4, SPTAN1, SPTBN1, SRGAP1, SRGAP2, SRGN, SRSF4, SRSF5, SSPN, STAC, STARD13, STARD9, STAT1, STAU1, STEAP3, STK17A, STK26, STK32B, STK38, STPG1, STRIP2, STX1A, SUPT3H, SUPV3L1, SUV39H1,
SVIL, SWAP70, SYK, SYNJ2, SYNM, SYPL1, SYT1, SYTL2, TAC4, TAGLN2, TANC2, TASOR, TBC1D1, TBC1D31, TBC1D8, TCEA3, TCN1, TDRD7, TEAD1, TENM4, TFAP2A, TFCP2, TFDP1, TGFA, TGFB2,
TGFB3, TGFBR2, TGOLN2, THADA, THAP12, THBD, THBS1, THG1L, THOC3, THSD4, TIMM9, TIMP2, TIMP4, TIPARP, TIPE1, TIRAP, TLE1, TLN2, TM4SF1, TM7SF3, TMED7-TICAM2, TMEM200A, TMEM200C, TMEM216, TMEM248,
TMEM43, TMEM44, TMEM50A, TMEM60, TMEM63A, TMEM65, TMIE, TMPRSS15, TMPRSS4, TMSB4X, TMX1, TNFRSF11A, TNFRSF21, TNIK, TNNC1, TNPO3, TNS2, TNS3, TNS4, TOMM34, TP53BP1, TPCN1, TPM3, TPM4, TPRG1,
TPX2, TRAM1, TRAM2, TRANK1, TRERF1, TRIB1, TRIM25, TRIM38, TRIM9, TRIO, TRIP10, TRMT6, TRNP1, TSPAN15, TSPAN2, TSPAN5, TSPAN6, TSPYL5, TTC28, TTL, TTLL11, TTPAL, TUBA1A, TUBB6, TUBGCP4,
TUBGCP5, TWIST2, TXNDC5, UBA2, UBASH3A, UBE2G2, UBE2L6, UBE2Q2, UBE2Z, UBP1, UBR7, UBTD2, UGT8, UNC93B1, USP12, USP25, USP4, UXS1, UXT, VCL, VDAC2, VEGFC, VEZF1, VIM, VOPP1,
VRK2, VTI1B, WDR76, WLS, WNT9A, WWC2, WWTR1, XK, XRCC2, XRCC5, XRN2, YAP1, YWHAH, YWHAQ, YWHAZ, ZC3H12C, ZCCHC24, ZFHX4, ZFP36L1, ZFP36L2, ZFYVE19, ZNF185, ZNF22, ZNF251, ZNF281,
ZNF311, ZNF365, ZNF439, ZNF469, ZNF496, ZNF503, ZNF618, ZNF697, ZNF804A, ZPR1, ZWINT
